Set: GENES_CORRELATED_WITH_PPM1D_DEPENDENCY
Species: Homo sapiens
Database: MSigDB 2026.2.Hs, computational perturbation signatures
Description: Genes correlated with the sensitivity to CRISPR knockdown of gene PPM1D. The procedure to generate this gene set is as follows: we began by generating a CRISPR sensitivity vector using the negative relative cell viability readouts from the DepMap CRISPR screen (release 25Q3, Broad Institute) for gene PPM1D. We aligned this dependency data with DepMap global mRNA expression data (CCLE mRNA, release 25Q3), retaining only the 1,106 cell lines present in both datasets. The overlapping samples were randomly partitioned into a Training Set (66%) and a Test Set (34%). Using an information-theoretic association metric, we quantified the association between the CRISPR dependency target and the mRNA expression of every gene in the training set. This process ranked genes based on how closely their expression aligned with the specific gene PPM1D CRISPR dependency. Subsequently, we performed a gene set optimization procedure. Using varying numbers of the top-ranked genes we constructed candidate gene signatures. We then computed the association of their ssGSEA-derived enrichment scores against the CRISPR target, and identified the gene set size that maximized the association score in the training data. This procedure defined the final genetic perturbation-based gene set for gene PPM1D. Finally, we validated the gene set against the target in the test set to ensure it exceeded a minimum association threshold (0.20).

Members (55):
ACTA2, ACTG1, ADPRM, AEN, ANK2, APOBEC3H, BAX, BBC3, BLOC1S2, C1QBP, CCNG1, CDKN1A, CEP170, CYGB, DACT3, DCP1B, DDB2, EDA2R, EID1, EIF3L, EVC, FBXO22, FDXR, FGF2, IKBIP,
LGALS1, MDM2, NAP1L1, NBEA, NCS1, NEIL2, NUDT6, PHF23, PHLDA3, PPM1D, PTCHD4, PTRH2, RNASEK, RPL19, RPL22L1, RPL26, RPL3, RPS27L, RPS9, RRM2B, SAT2, SESN1, SPAG7, STX8, TIGAR,
TNFRSF10B, TRIAP1, VIM, XPC, ZMAT3
